Set: CPC009 PC3 6H-salmeterol-10.0
Species: Homo sapiens
Database: Enrichr library LINCS L1000 Chem Pert
Set type: genes differentially expressed after treatment with a drug or compound
Resource: https://clue.io/

Up-regulated or higher (22):
- ACTL7A (actin like 7A)
- ARHGAP19 (Rho GTPase activating protein 19)
- ARHGAP22 (Rho GTPase activating protein 22)
- ATP1B1 (ATPase Na+/K+ transporting subunit beta 1)
- ATP2B3 (ATPase plasma membrane Ca2+ transporting 3)
- AURKA (aurora kinase A)
- CLCNKB (chloride voltage-gated channel Kb)
- EPS8 (EGFR pathway substrate 8, signaling adaptor)
- IPO9 (importin 9)
- ITGB3 (integrin subunit beta 3)
- KCND3 (potassium voltage-gated channel subfamily D member 3)
- MGRN1 (mahogunin ring finger 1)
- MOCS2 (molybdenum cofactor synthesis 2)
- MTHFD2 (methylenetetrahydrofolate dehydrogenase (NADP+ dependent) 2, methenyltetrahydrofolate cyclohydrolase)
- NQO2 (N-ribosyldihydronicotinamide:quinone dehydrogenase 2)
- NRIP3 (nuclear receptor interacting protein 3)
- OGT (O-linked N-acetylglucosamine (GlcNAc) transferase)
- PMPCA (peptidase, mitochondrial processing subunit alpha)
- RADX (RPA1 related single stranded DNA binding protein, X-linked)
- ST3GAL6 (ST3 beta-galactoside alpha-2,3-sialyltransferase 6)
- TLE6 (TLE family member 6, subcortical maternal complex member)
- WASHC3 (WASH complex subunit 3)

Down-regulated or lower (3):
ACSBG1, CYP2A7, MTERF3
